Gene set: AD-51-BB90_0.1uM
Species: Homo sapiens
Database: Harmonizome dataset NIBR DRUG-seq U2OS MoA Box Gene Expression Profiles
Description: Dose=0.1uM, Sulfisoxazole, Endothelin Receptor Antagonists targeting EDNRA (Novartis, 5344)
Link: https://pubchem.ncbi.nlm.nih.gov/compound/5344
Set type: drug perturbation
Association: gene-drug perturbation associations by differential expression of gene following drug perturbation
Measurement: gene expression by RNA-seq

Decreased expression (5):
A1BG, IGSF3, TIGD6, RPLP2, CCDC97
